Organism: Mus musculus
Source: Enrichr library HDSigDB Mouse 2021
Set type: gene signatures collected for Huntington's disease research
Resource: https://www.hdinhd.org/

Genes (917):
Parp12, Mybph, Tent5a, Cyfip1, Marco, C2, Ciita, Slc43a3, Mmp14, Angptl6, Rbm47, Fgf20, Abi3, Il4i1, Osm, Slc16a5, Cd86, Folr2, S100a8, Stag3, Cxcr2, Tasl, Nod2, Fhod1, Il1rn,
Tmem156, Rassf1, Parvg, Pabpc1l, Ppp1r15a, Gypc, Elmo3, Cxcl16, Cd163, Efna4, Cdkn2a, Pim1, Laptm5, Irf7, Mlxipl, Tgfbr1, Igsf6, Inka1, Frrs1, Cd300ld4, C5ar2, Irak3, Smagp, Serpinf2, Tnfaip3,
Cysltr1, Creb3l2, Aldh3b1, Slc15a3, Fcgrt, Steap3, Piezo1, Gpr65, Selplg, Lrrk1, Stk10, Clec9a, Hhex, Tmem150b, Slc2a9, Plxnb2, Ms4a7, Mcm5, Abhd15, Ltf, Def6, Tnfrsf1a, Pstpip2, Gpr141, Ppp1r3b,
H2bc6, Serpine1, Cd300a, Plk3, Fam149a, Lrch4, Chrne, F2rl1, Hpse, Cybb, Ikbkb, Irf5, Mir17, Snx20, Icam1, Ptpn6, Lrrc25, Cdc42bpg, Gsdmd, Cd300lb, Cabp4, Rcsd1, Stat5a, Adam28, Otulinl,
Slc11a1, Mcemp1, Csf2rb2, Mefv, Pald1, Pced1b, Itgb3, Mx2, Efcab3, Gpr183, Trpv2, Vav1, Lmntd2, Grn, Prickle3, Catip, Spp1, Slc18a1, Slc16a3, Tmem119, Sult1c2, Samd9l, Irf1, Parp10, Igflr1,
Dapp1, Lrmda, Duox2, Maml3, Plxdc2, Card9, Cebpb, Bmp2k, Nlrc5, Il1a, Dok2, Hoxc4, Npl, Zdhhc19, Adgrg5, Spatc1, B4galt1, Sp140, Kcnj5, Adcy7, Kcnn4, Gimap4, Maf, Abcc6, Alox5,
Baz1a, Nabp1, Samsn1, Ager, Mybpc3, Bst2, Tmem106a, Lipc, Sapcd1, Ryr1, Gimap8, Cd40, Rgs16, Lgals9, Plek, Tmem236, Mob3c, Entpd1, Scarf1, Slc1a5, Gpr34, Rasgef1c, Ly96, Hoxb3, Cd37,
Olfml2b, Evi2, Sting1, Rubcnl, Xaf1, Ghrl, Map3k8, Dpep2, Inpp5d, Cyp26c1, Rab3il1, Eda2r, Sh3tc1, Ifi44, Ppp1r13l, Gcnt2, Ggta1, Zbp1, H2ac23, Cldn7, Ildr1, Ninj1, Tyrobp, Col8a2, Gstm7,
Gbgt1, H3c13, Duox1, Trpc2, Itgal, Stac3, Runx3, Tmigd3, Atp2a3, Slc8b1, Atg16l2, Rab32, Pycard, Arhgap15, Il21r, St6gal1, Trpv4, Nfatc1, Cd74, Susd6, Itprip, Gstm2, Tmem176b, Rhbdf2, C1qa,
Gabrr2, Tmem37, Procr, Slc16a13, Tmc8, Ctla4, Fpr-rs7, Shisal2a, Pdpn, Gimap6, Myo1a, Relt, Cytl1, Ccr5, Gipc3, Atp8b4, Gpsm3, Ifi30, Il16, Syngr2, Trib1, Cytip, Fpr1, Fzd2, Fos,
Arhgap22, Tnfrsf8, Arhgap25, Treml4, Cass4, Elf1, Cd68, Sp110, Syt6, Mknk1, Nod1, Apobr, Vnn1, Was, Sat1, Lcp1, Ffar3, Serpinb9h, Colgalt1, Csk, Nat1, Cideb, Abcb4, Itpripl2, Fermt3,
Tnfrsf13c, Ikbke, Slc12a9, Kifc5b, Ephx3, Dtx2, Rnf166, Adgrg1, Dennd2d, Kcnk13, Il10ra, Sag, Ltbr, Nfkbiz, Zfhx3, Arid3a, Arhgef19, Csf2ra, Tal1, Tnfaip8l2, Pou2f2, Lst1, Rhoh, Pygl, C5ar1,
Fchsd1, Trim50, Lpar6, Trim38, Tnfsf14, Trem1, Gimap7, Plaur, Sp100, Cimip2b, Slc2a5, Ddb2, Bin2, Tymp, Il17ra, Dennd1c, Tlr2, Oscar, Ccl2, Ddx43, Arhgap6, Ikzf1, Pmaip1, Traf3ip3, Uba7,
Cmtm3, Crisp4, Hk2, Golga2, Runx2, Dab2, St8sia4, Neat1, Mmrn1, Hpgds, Mfng, Engase, Mthfd2, Abcc4, Il13ra1, Vasp, Arl11, Padi1, H2bc18, Cimap1b, Arhgap30, Ncf2, Hcst, Gcsam, Ccdc88b,
Pmel, Clec5a, Lipg, Il12rb1, Cfd, Rgs19, Arhgap27, Nup62cl, Hcar2, Cyp19a1, Cotl1, Acp5, Tnfaip8, Sh2b3, Itgam, Tmem255b, Lrrc69, Zfp36l2, Clec2f, Fam78a, Pfpl, Ackr2, Olr1, Csf3r, Tmem51,
Cd84, Ffar2, Jak3, Lat2, Myd88, Erp27, Myo1g, Ascl4, Pnp, Aanat, Acy3, Havcr1, Plb1, Nxf3, Cdkn1a, Prdm1, Rgs18, C3, Nlrc4, Pcdh12, Ppp1r18, Arl5c, Eif4ebp1, Grap, Casp4,
Pilrb2, Ebi3, Cyp2s1, Pik3r6, Mmp2, Tmc6, Fli1, Tlr8, A2m, Plau, Niban1, Cybc1, Adprh, Dlec1, Morc1, Atp8b3, Pgm5, Cd300e, Eng, Treml1, Il18rap, Myo1f, Fcer1g, Themis2, Bcl3,
Il2rg, Igsf10, Gsdma2, Cped1, Stat6, Dsc2, Tnfrsf1b, Ccr2, Stx11, Capg, Dennd3, Stk32b, Pld4, Sucnr1, Fgd3, Casp8, Ucp2, Adgrg3, Iqgap2, Klhl6, Rab20, Prr15, H2bc15, Btn2a2, Cd4,
Pfkfb3, Fes, Il18bp, Aif1, Chek2, Treml2, Ptcra, Ptafr, Fcmr, Man2b1, Cklf, Spint1, Gbp2b, Tbc1d10c, Gna15, Cd93, Kctd12, Dtx3l, Spns3, Arid5a, Trabd, Psd4, Plbd1, Cxcr4, Tnfsf8,
Epsti1, Fam72a, Cyth4, Elk3, Cebpd, Ms4a14, Arhgap45, Trim6, Tlr6, Bhlhe41, Zmynd15, Fcgr2b, Slc5a9, Zfp36, Nlrp6, Adgre1, Trim12a, Vamp8, Ly75, Il3ra, Batf3, Pdgfb, Tsga10ip, Ccl22, P3h2,
Apoc4, H2ac4, Tlr5, Capns1, Fpr3, Il23a, Pram1, Kcne3, Kynu, Parp14, Kcnq1, Mir142, Adamtsl4, Rgs1, Rcn3, Upk3a, Vash1, Bnc2, Tcirg1, Rpgrip1, Itgb7, Bmyc, Il6, Plekhg6, Usp32,
Kcnk6, Cpa6, Kcnmb1, Spib, Ehbp1l1, Capns2, Lyn, Srgap2, Plcb2, Cd300c, Cpvl, Tmem86a, Rgl3, Zc3h12a, Snai3, Esrrb, Hck, Sytl3, Klhl33, Lpcat2, Adap2, Akna, Apbb1ip, Tnf, Jaml,
Map4k1, Fmnl3, Tmem52b, Fam3b, Mettl27, Slc25a19, Atp11c, Hlx, Dok1, Cd53, Gab3, Wnt5a, Prkch, Prox2, H2ac13, Rps6ka1, Cd14, Apoc1, Gmfg, Vsir, Fam111a, Nfkb2, Mmp8, Ccrl2, Ltc4s,
Nfam1, Cd5l, Csf1r, Cfb, Ier3, Rasgrp4, Bcl2l12, Lyl1, Plscr1, Itgax, Card6, Arhgap4, Sinhcaf, Coro1a, Batf, Ccl11, Enpp7, Rac2, Gpr160, Mthfd1l, Tmco4, Il18, Nfkbid, Chit1, Gpr132,
Nlrp3, Ankrd44, H3c14, Dock11, C1qc, Acsm5, Elf4, Coq2, S100a11, Snord61, Itpr2, Hamp2, Slc17a9, Arap1, Lamp3, Gbp5, Olfml3, Ptpn18, Arhgap24, Gapt, Cd226, Ctsc, Blnk, Nrros, Slc12a7,
Lcp2, Slamf8, Fcgbpl1, Tmem176a, Sell, Cd69, Clec12a, Ctsh, Brca2, Clec7a, Acrbp, Adrb2, Cd300lf, Dhrs9, H2bc21, Tnfrsf10b, Nckap1l, Cmtm7, Sap25, Tlr3, Sh3bp2, Hcls1, Vsig4, Mmp9, Tnfaip2,
Cd80, Rasal3, Il1r2, Cyba, Parp4, Msln, Socs1, Cx3cr1, Cd33, Actl10, Fgd2, Sla, Tor4a, Disc1, Arhgef1, Tgfb1, Gmip, P2ry6, Tnni2, Esr1, Dock2, Tifab, Syk, Pigr, Unc93b1,
Cdk2, Fgl2, Scin, Crisp1, Sowahd, H2ac12, Pik3cg, Mycl, Map3k14, Haao, Susd3, Nmi, Ccl4, Tmem71, Cxcl12, H2bc12, Card11, Cnpy3, Rab38, Rin3, Cd19, Btk, Bik, Gdpd3, Havcr2,
Fam110a, Dusp1, Scamp2, Ch25h, Il10, Plac8, Adpgk, Lair1, Tspan32, Nuak2, Ikbip, Oas2, Ankrd22, Arhgef40, Hfe, Arrb2, Cacna2d4, Plcg2, Ccdc194, Lyve1, Slc7a7, Derl3, Arrdc5, Mfsd6l, Ncf4,
Mis18bp1, Hmox1, Ccr1, Cish, Tgfbi, Msr1, Arpc1b, Trim21, Lpar5, Rab42, Ifngr1, St14, Gimap3, Loxl3, Socs6, Tle3, Ascl2, Cep55, Pik3ap1, Irf8, Rnf135, Lhfpl2, Ptger4, Myo7a, Fgl1,
Cebpa, Tmem154, Fbp1, Mlkl, Pik3r5, Mertk, Zc3h12d, Arhgap9, Stab1, Tfec, Snord32a, S100a9, H3c15, Srgn, Pstpip1, Gpc2, H2bc14, Ptgs1, Ccl8, Spi1, Gngt2, Enpp1, Cebpe, Lpar2, B3gnt5,
Pla2g4a, Lilra5, Ncmap, Fxyd5, Tgif2, Shkbp1, Aoah, Fbxo47, H2ac19, Ncf1, Nfatc2, Cd180, Sptlc3, Zfp36l1, Map7d3, Lcn2, C3ar1, Ptpn7, Fgr, Snord34, Rnf122, Rgs10, Plvap, Klhdc7b, Fuom,
Myo9b, Rnf213, Pter, Tbxas1, Rnase6, Apoc2l, Mrc1, Unc13d, Gpr84, Cracr2a, Bmf, Ceacam2, Dock8, Hacd4, Fmnl1, Sbno2, Mir34a, Milr1, Dok3, Alox5ap, Gpr82, Ripk3, Pgghg, Prkcd, Lsp1,
Ccl3, Tmem102, Gal3st4, Naga, P2rx4, Stxbp2, Mical1, Asgr2, Ctsz, C1qb, Tnfrsf12a, Parp9, Calhm6, Il1b, Aim2, Slco2b1, Sfmbt2, Spata13, Tbx19, Mir223, Grhl3, Ly86, Il15ra, Msh5, Hk3,
Cmklr1, Alpk1, Ptprc, S100z, Clic1, Smad6, Scimp, Ptgir, Timd4, Lrg1, Sash3, Reep4, Cgas, Ccdc73, Il27, Slc29a3, Btg2, Calcr, Pcp2, Spn, Slc9a9, Pdcd1lg2, Sqor, C9, Slc37a2,
Ccl20, Mep1a, Tlr7, P2ry12, Tgfbr2, Pik3cd, Tmem273, Nbeal2, Fosl1, Prrg4, Casp1, Tagap, Itgb2l, Tep1, Ltbp2, Slc23a3, Prkd3, Runx1, Itga5, Ctss, Anxa9, Cd302, Gimap1, Btbd19, Cdcp1,
Hspa1a, P2ry13, Axl, Trem2, Cldn23, Tlr1, P2rx1, Cd7, Hspa1b, Myof, Rreb1, Patl2, Mrc2, Xirp1, Arhgdib, Sipa1, Ms4a4a

Gene list: The Core Human Microglia Signature PMID28671693
Study: PMID:28671693
